Organism: Homo sapiens
Source: Enrichr library LINCS L1000 Chem Pert
Set type: genes differentially expressed after treatment with a drug or compound
Resource: https://clue.io/

Up-regulated or higher (117):
- ABHD6 (abhydrolase domain containing 6, acylglycerol lipase)
- ACAA2 (acetyl-CoA acyltransferase 2)
- ACD (ACD shelterin complex subunit and telomerase recruitment factor)
- ADCK2 (aarF domain containing kinase 2)
- ADCY2 (adenylate cyclase 2)
- ALG12 (ALG12 alpha-1,6-mannosyltransferase)
- ANK1 (ankyrin 1)
- ANK2 (ankyrin 2)
- AOX1 (aldehyde oxidase 1)
- APMAP (adipocyte plasma membrane associated protein)
- APOF (apolipoprotein F)
- ARHGAP19 (Rho GTPase activating protein 19)
- ARSD (arylsulfatase D)
- ASAP2 (ArfGAP with SH3 domain, ankyrin repeat and PH domain 2)
- ASPN (asporin)
- BAG3 (BAG cochaperone 3)
- BCL7C (BAF chromatin remodeling complex subunit BCL7C)
- CAPRIN1 (cell cycle associated protein 1)
- CARS2 (cysteinyl-tRNA synthetase 2, mitochondrial)
- CAST (calpastatin)
- CCDC30 (coiled-coil domain containing 30)
- CCND2 (cyclin D2)
- CD163 (CD163 molecule)
- CD4 (CD4 molecule)
- CD44 (CD44 molecule (IN blood group))
- CDC14B (cell division cycle 14B)
- CDH3 (cadherin 3)
- CEP76 (centrosomal protein 76)
- COPS7B (COP9 signalosome subunit 7B)
- COPS8 (COP9 signalosome subunit 8)
- COPZ1 (coat protein complex I subunit zeta 1)
- CRTAP (cartilage associated protein)
- CYLD (CYLD lysine 63 deubiquitinase)
- DENND1B (DENN domain containing 1B)
- DNMT1 (DNA methyltransferase 1)
- DOCK9 (dedicator of cytokinesis 9)
- DTNA (dystrobrevin alpha)
- EI24 (EI24 autophagy associated transmembrane protein)
- ENPP1 (ectonucleotide pyrophosphatase/phosphodiesterase 1)
- EPHX2 (epoxide hydrolase 2)
- FAM234B (family with sequence similarity 234 member B)
- FERMT2 (FERM domain containing kindlin 2)
- FSD1 (fibronectin type III and SPRY domain containing 1)
- GSAP (gamma-secretase activating protein)
- GTPBP8 (GTP binding protein 8)
- H2BC8 (H2B clustered histone 8)
- HAVCR1 (hepatitis A virus cellular receptor 1)
- HLA-DRA (major histocompatibility complex, class II, DR alpha)
- IER3 (immediate early response 3)
- IGHM (immunoglobulin heavy constant mu)
- IGHMBP2 (immunoglobulin mu DNA binding protein 2)
- IL16 (interleukin 16)
- IMPG1 (interphotoreceptor matrix proteoglycan 1)
- ITGB1BP1 (integrin subunit beta 1 binding protein 1)
- JAG2 (jagged canonical Notch ligand 2)
- KAT7 (lysine acetyltransferase 7)
- KHDRBS3 (KH RNA binding domain containing, signal transduction associated 3)
- KLHL26 (kelch like family member 26)
- KLHL9 (kelch like family member 9)
- LMO4 (LIM domain only 4)
- LOX (lysyl oxidase)
- MAP2K3 (mitogen-activated protein kinase kinase 3)
- MCTP1 (multiple C2 and transmembrane domain containing 1)
- MDN1 (midasin AAA ATPase 1)
- MEAK7 (MTOR associated protein MEAK7)
- MPP3 (MAGUK p55 scaffold protein 3)
- MPZL1 (myelin protein zero like 1)
- NCK2 (NCK adaptor protein 2)
- NPAS2 (neuronal PAS domain protein 2)
- NPM1 (nucleophosmin 1)
- NPRL3 (NPR3 like, GATOR1 complex subunit)
- NQO2 (N-ribosyldihydronicotinamide:quinone dehydrogenase 2)
- NRG1 (neuregulin 1)
- NRXN2 (neurexin 2)
- NSDHL (NAD(P) dependent 3-beta-hydroxysteroid dehydrogenase NSDHL)
- NTRK2 (neurotrophic receptor tyrosine kinase 2)
- P2RX1 (purinergic receptor P2X 1)
- PATJ (PATJ crumbs cell polarity complex component)
- PCSK2 (proprotein convertase subtilisin/kexin type 2)
- PIP4K2A (phosphatidylinositol-5-phosphate 4-kinase type 2 alpha)
- PLPBP (pyridoxal phosphate binding protein)
- PMS2P1 (PMS1 homolog 2, mismatch repair system component pseudogene 1)
- POLD4 (DNA polymerase delta 4, accessory subunit)
- PRKX (protein kinase cAMP-dependent X-linked catalytic subunit)
- PRPF18 (pre-mRNA processing factor 18)
- PRY (PTPN13 like Y-linked)
- PSMF1 (proteasome inhibitor subunit 1)
- PTPN21 (protein tyrosine phosphatase non-receptor type 21)
- PTPRF (protein tyrosine phosphatase receptor type F)
- QKI (QKI, KH domain containing RNA binding)
- RAB11B (RAB11B, member RAS oncogene family)
- RELB (RELB proto-oncogene, NF-kB subunit)
- RPAIN (RPA interacting protein)
- SEC63 (SEC63 protein translocation regulator)
- SFRP1 (secreted frizzled related protein 1)
- SMPD1 (sphingomyelin phosphodiesterase 1)
- SMYD3 (SET and MYND domain containing 3)
- SNX11 (sorting nexin 11)
- SYT1 (synaptotagmin 1)
- SYT11 (synaptotagmin 11)
- TADA3 (transcriptional adaptor 3)
- TAF6 (TATA-box binding protein associated factor 6)
- TAPBPL (TAP binding protein like)
- TAX1BP1 (Tax1 binding protein 1)
- TBC1D1 (TBC1 domain family member 1)
- TCP11L1 (t-complex 11 like 1)
- TIMM22 (translocase of inner mitochondrial membrane 22)
- TJAP1 (tight junction associated protein 1)
- TM4SF1 (transmembrane 4 L six family member 1)
- TMEM230 (transmembrane protein 230)
- TNFRSF9 (TNF receptor superfamily member 9)
- TSKU (tsukushi, small leucine rich proteoglycan)
- TXNRD1 (thioredoxin reductase 1)
- VEGFA (vascular endothelial growth factor A)
- WSB1 (WD repeat and SOCS box containing 1)
- XK (X-linked Kx blood group antigen, Kell and VPS13A binding protein)
- YME1L1 (YME1 like 1 ATPase)

Down-regulated or lower (69):
ZNF287 NTRK2 GAS2 EFR3B NIPSNAP1 AKR1C1 NXT1 GAPDH CACTIN ARHGAP35 AP1M2 CSTF1 ADAP2 B9D2 ARHGAP15 HBB UTP25 FZD1 NOP14-AS1 CNPPD1 BCL7A SLC2A6 ZNF821 CYP17A1 CAV2
LST1 ADM DSG2 DDX23 DNASE1L1 HNF4A EPS15 ZNF91 KDELR2 CD8A PAPPA2 HDHD5 BTNL2 CALU CALM1 ARPC2 ATP6V1F EDDM3B CHRNA3 C2orf68 CCDC40 CASP10 ADAMTS7 ALDH6A1 TNFRSF21
ZNF862 AGO2 GULP1 UBE2J1 C2orf72 SEC22B G6PC2 HYOU1 CD86 CLDN7 TIPARP HADH SNX6 HLF CEBPE DHX29 AGRN BCKDK ATP5PO

Gene list: CPC001 HCC515 24H-cgs 21680 hydrochloride-10.0
